Efficient Precise Snap-Tagged Adars GSE112787 1
Homo sapiens, Enrichr library RNAseq Automatic GEO Signatures Human

Study: GSE112787
Set type: genes differentially expressed between conditions of a GEO RNA-seq study

Up-regulated or higher (250):
ABCC1, AC104534.3, ACADM, ACVR2B, ADAM9, ADAMTS8, AGK, AGPAT5, AMBN, ARHGEF10, ARHGEF6, ARPC3, ATG4C, ATP5PF, ATP6V0A2, ATP6V1B2, AVEN, AXIN1, BACE2, BMERB1, BTG3, CACNA1H, CADM1, CALU, CBX5,
CCND1, CCT5, CD2BP2, CDC26, CDC27P1, CDC5L, CDIN1, CEP20, CERS1, CLPTM1L, CMBL, CNN3, COL28A1, COQ7, COX6C, CPLX2, CPS1, CPVL, CRMP1, CSPG4P5, CTD-2331H12.8, CTSB, CUX2, CWF19L2, CYP1B1,
DBT, DEMA1, DENND2A, DLGAP3, DNAJA1, DNAJA3, DUSP4, DYNLT2B, EARS2, EBF2, EID1, ELP3, ENO1P4, ERC1, ERI1, ERLIN2, FAIM, FAM131B, FAM149A, FAT1, FCGBP, FEZ1, FGF9, FKBP4, FRG1,
GALNT8, GINS4, GLYR1, GNL3LP1, GOLGA7, GOLT1B, GPAT4, GPM6B, GPN3, GRIK3, GRIP2, GSR, GTF2E2, H2BC21, H4C15, HACD1, HAVCR2, HEMK2, HINT1, HIRIP3, HMGA2, HNF4G, HNRNPA2B1, HNRNPH3, HRH3,
ICE1, ICMT, IFRD1, IFT38, IFT57, IGSF21, IL12RB2, IL4R, INA, INTS10, KAT6A, KBTBD11, KCNB2, KCNK3, KCTD9, KDR, KIF5B, KLHL12, KNOP1, KRABD5, KTN1, LDHB, LIFR, LNX2, LRCH2,
LRRC4, LSM3, LTV1, LUC7L, LYRM1, M6PR, MAGOH, MAP7D2, MEST, MFAP2, MFHAS1, MICOS10-NBL1, MYO3A, NEFL, NKAIN1, NME1-NME2, NOMO1, NOMO2, NOS2, NPIPP1, NSD3, NSMCE1, NSUN2, NUBP1, OR2W3,
PAX5, PBK, PCCB, PCDH1, PCDHB5, PDXDC1, PDZD9, PERP, PGBD5, PHC1, PHF21B, PINX1, PLAGL1, PLIN2, PLPBP, POLB, POLR3D, PPEF2, PPIC, PPP3CC, PRKG2, PROM1, PRPSAP2, PRXL2A, PSTPIP2,
PTGR1, PTPRZ1, RAB11FIP4, RAB3IP, RBM8A, RFLNB, RP11-20I23.1, RP11-293I14.2, RP11-296E7.1, RP11-313J2.1, RP11-345J4.5, RP11-468E2.2, RP11-574F21.3, RRN3, RSPO1, RUMY1, RUMY3, RYR2, SARAF, SCML1, SDK2, SEC11C, SFRP1, SHISA2, SHISAL1,
SLC25A15, SLC39A14, SLC7A2, SMIM19, SOX7, SOX8, SPA17, SPOCK1, SPON1, SRSF12, STX2, SUCLA2, SYNJ2BP-COX16, TAFA5, TDRP, TGIF2-RAB5IF, THUMPD1, TIPE3, TMC7, TMEM132E, TMX1, TNFRSF10B, TNFRSF10D, TOB2P1, TRMT10A,
TSPAN2, TSPAN6, TTC8, TUSC3, UBE2FP1, UBXN8, UQCRC2, USP17L6P, USP31, USP7, VPS35L, VSTM2B, WBP1LP2, WIPF1, WSCD1, ZDHHC2, ZNF25, ZNF257, ZNF326, ZNF354C, ZNF48, ZNF730, ZNF747, ZNF768, ZNF853

Down-regulated or lower (250):
ABCA7 ABCC8 ABHD17A AC093838.4 ACAP3 ADAMTS13 AJUBA ALDH16A1 ALG1L1P ANAPC2 AP1G2 AP5Z1 APBB3 APOBEC3D APOBEC3F ARC ARHGDIA ASIC1 ATAT1 ATP5F1D ATP6V1B1 BAIAP2 BCAM BEST1 BRAFP1
C10orf95 CACNA1A CARD14 CCDC57 CDK10 CDT1 CEBPB CENPT CHAC1 CHRDL1 CHRM3 CITED2 CITED4 COL6A3 COMTD1 CORO6 CPSF1 CRABP1 CROCC CROCCP2 CSAD CTD-2369P2.12 CTD-2514C3.1 CTSD CYBA
CYP2E1 DALRD3 DEPTOR DGAT1 DMRTA1 DNAH17 DNM1 DPP7 EDNRB EEF2 EGFL8 EIF3F EIF3L EIF4B EPHA5 ESRP2 EXOSC6 FA2H FAHD2CP FAM131A FAM156B FAM157A FAM193B FAM229A FASTK
FBF1 FBXL6 FCSK FNDC4 FOLR1 FREM1 GALNS GALT GATD1 GLA GLI4 GLTPD2 GOLGA8K GPS1 GREM1 HDAC10 HGS HMG20B HMOX1 HNRNPA1L3 HOXD9 HS3ST5 HSBP1L1 IER2 IFI16
IFI44L IL15 INTS1 IRGM ISL1 ISYNA1 ITGB4 JUN KCNT1 KCTD12 KHK KIF5A KLHL41 L3HYPDH LBHD1 LETMD1 LGALS3BP LHPP LIME1 LRP5L LRRC26 LRRC45 LTC4S MAN2B1 MAN2C1
MAP1A MAST1 MC1R MEF2B MIGA2 MNMIP1 MRI1 MROH6 MT1F MTHFD2P1 MVD MXD3 MYC MYH3 MZF1 NAGLU NAPRT NDRG1 NFIX NFKBID NHERF1 NOCT NOL3 NOP53 NPDC1
NSUN5P1 NSUN5P2 OBSL1 OGFOD2 PCDH20 PDF PDZD7 PI4KAP1 PI4KAP2 PIDD1 PIEZO1 PIK3R2 PILRB PLA2R1 POLD1 PPM1N PPP1R13L PPP1R16A PTCHD1 QARS RAB6C-AS1 RECQL4 REX1BD RFNG RHPN1
RNPEPL1 RP1-34B20.21 RP11-1319K7.1 RP11-146B14.1 RP11-195E2.2 RP11-298I3.5 RP11-403I13.10 RP11-432B6.3 RP11-656G20.1 RPL13 RPL13A RPL14P1 RPL18 RPL28 RPL3 RPRM RSRP1 RTEL1-TNFRSF6B SCAF1 SCN3A SDHAP1 SELENOO SEMA3B SF3A2 SFXN3
SGSM3 SH3GL1P3 SIPA1 SLC25A29 SLC25A6 SLC6A8 SLC6A9 SLC7A11 SLITRK5 SLX1B SOX12 SPACA6 SPATA20 SPEG SPG7 SPPL2B STAG3L2 STAG3L5P STC1 STX16-NPEPL1 STXBP2 TAF1C TCEAL7 TCF25 TEPSIN
TK1 TMCO6 TMEM259 TMT1B TNFRSF11B TONSL TPT1 TSPAN7 TTN UAP1L1 UBXN11 VEGFC WASH2P WASH3P WASH5P YJEFN3 ZACN ZC3H3 ZDHHC1 ZDHHC7 ZDHHC8 ZNF22 ZNF296 ZNF335 ZNF767P
